# Finasteride-800 mg/kg in Corn Oil-Rat-Kidney-5d

Organism: Rattus norvegicus
Source: Enrichr library DrugMatrix
Set type: genes differentially expressed in rat or human cells and tissues after a compound
Resource: https://ntp.niehs.nih.gov/drugmatrix/

Up-regulated or higher (301):
Aadat, Acp2, Acsm2, Acss2, Acta2, Adi1, Auh, Agtrap, Agxt2, Ak3, Akr1a1, Alb, Aldh6a1, Anapc5, Ankmy2, Ankrd10, Ankrd13c, Arf4, Arhgap8, Arl1, Arl2bp, Arl6, Arl8b, Atp2b1, Atp5f1c,
Atp5f1d, Atp6v1a, Atp6v1c1, Atp6v1f, Atp6v1h, Atrnl1, B3galnt1, Bcas2, Bckdhb, Bckdk, Bkgd, Bnip3l, Bpnt1, Bri3, Btbd1, Ca2, Calml4, Camk2n1, Canx, Ccni, Cd63, Cd74, Cdc50a, Cdh1, Chmp5,
Cib1, Cisd1, Cln6, Clns1a, Clp1, Cltrn, Cmpk1, Cnn3, Commd8, Comt, Copb2, Cope, Coprs, Cops9, Cotl1, Creg1, Cs, Cstb, Ctsl, Cul3, Cwc27, Cxxc5, Cycs, Dcxr, Degs1,
Dhtkd1, Dnaja2, Dnajc8, Dnajc9, Dnpep, Dohh, Dpp4, Dpp7, Dram2, Dstn, Dusp7, Dync1i2, Dync1li2, Echs1, Emc3, Entpd4, Epcam, Ephx2, Ermp1, Ethe1, Exosc7, Fam120a, Fbl, Fbxo9, Fhl1,
Fth1, Fundc1, G3bp2, Gars1, Gask1b, Gatm, Gbe1, Gc, Gclc, Gclm, Gdi2, Glyatl2, Gnptg, Gpm6a, Gpx3, Gspt1, Gsta2, Gsta3, Gstt3, Haus4, Hbp1, Hbs1l, HIAT1, Hibadh, Hmgn1,
Hmgn3, Hprt1, Hsbp1, Hspa4, Hspe1, Iah1, Immt, Kiaa1191, Kifap3, Kifc1, Kmt5a, Lamp2, Laptm4b, Larp4b, Ldhal1, Lias, Lmbrd1, LOC690109, Lrp2, Lrpap1, Lypla1, Lyplal1, Mal2, Map4k3, Marchf6,
Mat2b, Mccc1, Mdh2, Mier1, Mme, Mpc1, Mrfap1, Mrpl10, Mrpl15, Mrpl28, Mrpl43, Mrps23, Mrps31, Mrps33, Mrps7, Msrb1, Mtch2, Mxd4, Ndufa10l1, Ndufb5, Ndufb8, Nek9, Nfe2l2, Nit1, Nnt,
Nrep, Nudt21, Pacc1, Park7, Pbld1, Pcbp1, Pck1, Pdia3, Pdpk1, Perp, Pfdn5, Pgap6, Pgcka1, Pgk1, Pgrmc1, Phb2, Pitrm1, Plac8, Plekhb2, Plpbp, Plpp2, Pofut2, Pon2, Ppp1cb, Ppp2cb,
Prc1, Psat1, Psma1, Psma4, Psmd6, Psph, Ptpn11, Purb, Pxmp2, Pyroxd2, Rab11a, Rab6a, Raly, Ranbp1, Rbbp7, Rdh16, Rere, Rfwd3, RGD1564906, Rida, Rnf181, Rnf5, Rnps1, Rpl6, Rps10,
Rps20, Rps6, Rpsa, Rtl8a, S100a16, Sccpdh, Sdcbp, Sec11a, Selenof, Selenop, Serp1, Sf3b2, Sft2d2, Skap2, Slc25a10, Slc25a4, Slc30a9, Slc35b3, Slc40a1, Slc6a8, Slc7a12, Snrpb, Snw1, Snx5, Sostdc1,
Sox18, Spp1, St3gal5, Stard7, Stmn1, Sub1, Swi5, Sypl1, Tagln2, Tardbp, Tceal8, Tgm2, Thada, Timm10, Timm8a1, Tm9sf2, Tmem127, Tmem147, Tmem176a, Tmem183a, Tmlhe, Tmpo, Tnfsf13, Tns1, Tpm4,
Tsen34, Tspan12, Tspan3, Ttc1, Tubb4b, Txn1, Uba2, Ube2g2, Ubl3, Ubr7, Uck1, Ugdh, Uhrf2, Uqcrc2, Vamp5, Vegfa, Wdfy1, Wdr1, Wdr12, Wdr13, Wsb2, Xylb, Ybx3, Zfand6, Zfc3h1,
Zfyve21

Down-regulated or lower (299):
Acaa1b, Acaa2, Acadm, Acadvl, Acly, Acox1, Acsl4, Acy1, Adamtsl4, Adh1c, Adora3, Adtrp, Agpat1, Aifm1, Amfr, Anp32e, Anpep, Anxa1, Apcs, Apoe, Apoo, Araf, Asic3, Aspa, Aspg,
Atp5f1a, Atp5mc1, Atp5mc2, Atp5mf, Atp5po, Atp6v0e2, Baat, Bach1, Bex3, Bmal1, Btbd2, Btg2, C18h18orf32, C1h11orf58, C1qc, Calb1, Ccn2, Cebpd, Cfl1, Chd1l, Chst10, Churc1, Cisd3, Clcn1, Clcnka,
Cndp1, Col18a1, Col4a1, Commd9, Coq8b, Cox10, Cpeb4, Cpt1a, Crat, Crem, Cryab, Csde1, Ctsh, Cubn, Cxcl12, Cyp2e1, Dapk1, Dars1, Dcn, Ddc, Defb1, Dek, Depp1, Dhrs3, Eci3,
Eef2, Egf, Ehhadh, Enpep, Esd, Etfb, Etnk1, F3, Fam20c, Fbxw5, Flna, Fmc1, Ftcd, Fxyd2, Fyttd1, G0s2, G6pc1, Gadd45a, Gamt, Ggh, Ghdc, Gldc, Glod5, Golga7, Grn,
Gsap, Gstp1, H1f0, Haao, Hacl1, Hadhb, Hand1, Hao2, Herpud1, Hmga2, Hnmt, Hpn, Hsd11b2, Hspa5, Hspa8, Id1, Id2, Ifit2, Igfbp3, Igfbp5, Igsf11, Inhbe, Isca1, Isg20l1, Itm2c,
Jtb, Jun, Kcna2, Khk, Klf9, Klk1b3, Kmo, Kmt2b, Kti12, Lamtor1, Ldha, Ldhb, Lmcd1, LOC103690178, Lyz2, Macrod1, Macroh2a1, Mag, Map2k5, Mapt, Mcrip2, Mgat3, Mgll, Mgp, Mgst1,
Mif, Mpdu1, Mpp1, Mrps35, Msl2, Myh9, Nat8f3, Naxe, Ndel1, Ndrg1, Ndufa3, Ndufaf3, Ndufaf8, Ndufb10, Ndufb11, Ndufb7, Nedd4, Nherf1, Nit2, Nlgn2, Nptxr, Nr1h4, Nsa2, Numb, Osgin1,
Ostf1, Papss1, Pccb, Pdk4, Pecr, Per1, Pfdn2, Pi4ka, Pigu, Plcg1, Plrg1, Pnpla2, Pnrc1, Popdc2, Prdx2, Prkra, Prodh2, Prss8, Psma2, Psmb3, Psmc5, Psmd2, Psme1, Ptgds, Pth2r,
Pts, Pxmp4, Rab17, Rac1, Rai14, Rapgef5, Rbm8a, Rbp1, Reck, Retsat, Rfx7, RGD1561181, RGD1565157, Rin2, Rnh1, Rpl10, Rpl10a, Rpl12, Rpl23, Rpl29, Rpl32, Rpl35a, Rpl39, Rps15, Rps17,
Rps3a, Rraga, RT1-Da, Samm50, Sar1b, Sars1, Sephs1, Serping1, Sert1, Sertad1, Sgta, Shmt2, Slc16a1, Slc19a1, Slc22a12, Slc22a18, Slc22a2, Slc22a5, Slc25a25, Slc25a3, Slc25a30, Slc25a33, Slc27a2, Slc38a2, Slc6a18,
Slco1a1, Slpi, Smad5, Smagp, Smpd1, Sod1, Sptbn1, Src, Stard10, Stat3, Sult1c2a, Tacr1, Tceal9, Tcp1, Tfam, Tff3, Tgoln2, Thnsl2, Tln1, Tmed2, Tmed7, Tmed9, Tmem252, Tmem256, Tmem50a,
Tmem51, Tnfrsf11b, Tpcn1, Tpt1, Trappc6a, Tsc22d1, Tsc22d3, Tsku, Tst, Txnip, UGT1A6, Umod, Uqcrh, Urod, Use1, Uso1, Usp2, Vmp1, Vnn1, Vps51, Washc5, Wbp1l, Zfp36, Zfx
